Organism: Homo sapiens
Source: Enrichr library LINCS L1000 Chem Pert
Set type: genes differentially expressed after treatment with a drug or compound
Resource: https://clue.io/

Up-regulated or higher (201):
GHR, TCF20, CLU, ACADL, CEP68, CIB2, HLA-F-AS1, LAMA3, ANKRA2, HOMER3, CACNA1D, ETV2, VWA7, FUT1, ANXA11, ADAM23, DICER1, NEU2, ALOXE3, PTPN12, OGFRL1, ZWILCH, CXCL5, CD300A, ATXN2L,
CCNA1, NPTN, ALDH18A1, ASS1, VCAM1, CAPN1, ARHGEF18, AKR1C3, DKFZP434A062, GNAI3, LOC145678, CYLD, APBB2, ELK1, DST, TAF7L, ACOX3, TBC1D9B, DDR1, KIFC3, CHMP4A, CHRNA2, PID1, KAT2B, H2AX,
CRISP1, APLP1, GRK6, NOTCH1, APAF1, DCLK1, MIA2, PAGR1, IKBKE, HSPH1, ARHGAP28, HBS1L, ZNF821, FZD9, ARL4C, CCKBR, ARID4B, PLS1, AURKA, DLEC1, CEP85, DOCK2, ANGPT2, TEDC2, CDC42BPA,
GAB2, CTNNA1, CYP11A1, ISOC1, CCND2, BTF3, SLC27A3, COPS7B, CA12, JAG2, DBR1, CCDC144A, BFSP2, CAPRIN1, CALCRL, CREG1, CHRD, CD163, TANC2, ITGB4, HFE, LIMCH1, DLGAP1, ERBB3, ADAM17,
B3GALT4, DUSP22, PACSIN3, IKBKB, TALDO1, ADAM20, FOSL2, CD4, GNAI2, CSNK1G2, PPIG, DHRS12, ALAD, TMEM156, MPIG6B, ASRGL1, AMDHD2, DDX52, DR1, COL1A1, PLPBP, CDK13, XIST, ALG12, CDKN2A,
IGHM, JMJD7, ADSL, DCHS2, GTF2H3, CCNA2, ATP6V1D, PTK2B, CCR1, BCL7C, FOXJ2, IGFBP1, NR2F6, GUCY1B2, AP1S1, PRKCQ, DAPK1, APOE, EPOR, ENSA, IGF1R, WWC2, ATP6V0A2, C10orf95, MAMLD1,
CMPK1, ANK2, CD8B, ZWINT, BIRC2, GADD45A, CPNE3, PTPRC, FBXO24, CRH, CALD1, CAPN9, REX1BD, PRPF18, RIPOR1, KCNA3, CAPZB, BAX, F10, ABCC3, PROM1, EN2, GGA2, MCOLN1, ABR,
DBH, NEUROG3, ZNF586, ARFIP2, HEG1, DMTN, CXCL3, ABCC6, CHIT1, DNMT3L, CYP2A7, COPS8, FSHB, RELB, CD3E, DNAH3, GALR2, EI24, GSTM1, AHCYL2, LIN7A, RAB3GAP2, CA5BP1, DYRK1A, COL18A1,
AQP4

Down-regulated or lower (163):
GLRX3 ERAP1 DPYSL4 JMJD6 HRH3 EXOSC4 GPR137 ATP9A TMCO1 DKK4 KCND3 ZNRF4 MOG CGA ASGR1 FGFR2 FBXO11 ATP2C1 NIPSNAP2 CLCNKB ADGRB1 GNG11 ASAH1 ALDOB RFX5
DOCK6 AKT3 GPR161 KCNK5 FHL2 DAXX CEP57 LSM14A CASP10 METTL4 EYA2 DNASE1L1 FERMT2 CBX3 ZP2 ASB4 ADRA1A DNAI2 ARHGAP25 TRAPPC6A ALDOC CD4 ARHGAP32 DDX43 COL19A1
AP1M2 CD3G ELK4 TUBB6 PRR15L DSP BMP4 HFE CDH3 ADCY2 AFF1 CCNT2 P2RY13 DPP6 OPLAH LINC01565 B3GALT1 ARHGEF12 LPGAT1 CCNB2 BAHD1 ZRSR2 ERLIN1 SMNDC1 CELA2B
HBB CLIC3 ASMT CGGBP1 EIF4B GABRR2 ARHGEF17 CAPZA2 STAT5B RPAP1 NUSAP1 CALM1 HUNK DCAF7 LOC100170939 ALX3 HS3ST3A1 DIP2C CAND1 CASP3 ATP6V0E1 HLA-DRA CLEC7A CASP6 CDHR1
NUP214 BAHCC1 CYFIP2 SHB CHD3 MYO1F GNPAT ACTR5 AIP EIF5A HLA-DMA ZNHIT1 FBLN2 METRN ARID4B GHITM PAN2 ARHGAP33 CDK5RAP3 FN1 DBP NOC2L QKI ATP6V0C DIPK2B
DNTTIP2 FAM171A1 GAPDH ABLIM1 GLDC CCDC25 ACO2 VAV3 DNAJC4 EPHA4 ATG9A PDE4DIP SH3BP5 CCDC93 CADM4 ARAP2 NPRL3 FKBP1A CCHCR1 HSPG2 AAK1 ADSL ATP2A3 TRIO DTX3
RAC2 DMAC2L IFNA2 KBTBD2 DNAH17 PIGV CREB3L1 AGK DKK3 PCM1 MNAT1 GAL CROCC

Gene set: CPC019 MCF7 6H-vorinostat-10.0
